Organism: Homo sapiens
Source: Enrichr library LINCS L1000 Chem Pert
Set type: genes differentially expressed after treatment with a drug or compound
Resource: https://clue.io/

Up-regulated or higher (84):
H2BC4 MT1F PLK2 CTSL THBS1 H2BC8 CCND2 TOMM34 CDKN1A IGHM TNFRSF1B SQLE CDH1 MEF2C CLPX PCSK6 PRR7 RPL31 H2AC6 CHST15 VDAC1 AREG PDIA3 ANXA6 ACTN1
NRP1 MT1G ABAT BRD2 SERPINE1 H2BC21 TUBA4A ABHD4 PHLDA1 ID2 CERS6 PIK3R1 ZNF91 TCL1A F13A1 SNX1 PSD3 USP7 FGF13 CLSTN1 ALB CIB1 TRAPPC3 BLNK DNTTIP2
SCARB1 LDLR DLK1 VNN1 S100A8 TNNT1 H1-2 NT5E S100A9 SHB CRELD2 TUBB2A SLC2A5 ECM1 ACTA1 ALDH1A2 FOSL1 BEX1 ECI2 MTSS1 NCF1C CDC42 DACH1 ENC1 MT1E
ABCG1 RNF11 CSRP2 PIEZO1 COCH SRRM2 SLC7A5 STAR BPTF

Down-regulated or lower (125):
- ADCY2 (adenylate cyclase 2)
- AHNAK2 (AHNAK nucleoprotein 2)
- AHR (aryl hydrocarbon receptor)
- AQP3 (aquaporin 3 (Gill blood group))
- ASPM (assembly factor for spindle microtubules)
- ATAD2 (ATPase family AAA domain containing 2)
- B4GALT5 (beta-1,4-galactosyltransferase 5)
- BTG3 (BTG anti-proliferation factor 3)
- C1S (complement C1s)
- C3 (complement C3)
- CADM1 (cell adhesion molecule 1)
- CALD1 (caldesmon 1)
- CAMK2N1 (calcium/calmodulin dependent protein kinase II inhibitor 1)
- CCDC86 (coiled-coil domain containing 86)
- CCNE2 (cyclin E2)
- CCNF (cyclin F)
- CDCA4 (cell division cycle associated 4)
- CDK1 (cyclin dependent kinase 1)
- CDKN2C (cyclin dependent kinase inhibitor 2C)
- CFLAR (CASP8 and FADD like apoptosis regulator)
- CGRRF1 (cell growth regulator with ring finger domain 1)
- CHEK2 (checkpoint kinase 2)
- COBLL1 (cordon-bleu WH2 repeat protein like 1)
- COPS7A (COP9 signalosome subunit 7A)
- CPD (carboxypeptidase D)
- CTSB (cathepsin B)
- CTSK (cathepsin K)
- CXADR (CXADR cell adhesion molecule)
- CXCL10 (C-X-C motif chemokine ligand 10)
- CXCL9 (C-X-C motif chemokine ligand 9)
- CYP1B1 (cytochrome P450 family 1 subfamily B member 1)
- DDX17 (DEAD-box helicase 17)
- DEFB1 (defensin beta 1)
- DEPTOR (DEP domain containing MTOR interacting protein)
- DNAJB1 (DnaJ heat shock protein family (Hsp40) member B1)
- DNAJC12 (DnaJ heat shock protein family (Hsp40) member C12)
- DSP (desmoplakin)
- EED (embryonic ectoderm development)
- ELF3 (E74 like ETS transcription factor 3)
- EPHA3 (EPH receptor A3)
- FABP5 (fatty acid binding protein 5)
- FAM107A (family with sequence similarity 107 member A)
- FCGBP (Fc gamma binding protein)
- FGFR3 (fibroblast growth factor receptor 3)
- FOXC1 (forkhead box C1)
- FOXN3 (forkhead box N3)
- GAS1 (growth arrest specific 1)
- GLUD1 (glutamate dehydrogenase 1)
- GPNMB (glycoprotein nmb)
- GPRC5A (G protein-coupled receptor class C group 5 member A)
- HADH (hydroxyacyl-CoA dehydrogenase)
- HOXB7 (homeobox B7)
- IFIT1 (interferon induced protein with tetratricopeptide repeats 1)
- IGFBP4 (insulin like growth factor binding protein 4)
- IGFBP5 (insulin like growth factor binding protein 5)
- IRS2 (insulin receptor substrate 2)
- KIF11 (kinesin family member 11)
- KRT13 (keratin 13)
- KRT15 (keratin 15)
- KRT7 (keratin 7)
- LOC100505650
- LOX (lysyl oxidase)
- LRIG1 (leucine rich repeats and immunoglobulin like domains 1)
- MDK (midkine)
- MEIS1 (Meis homeobox 1)
- MFAP5 (microfibril associated protein 5)
- MPZL2 (myelin protein zero like 2)
- MSLN (mesothelin)
- MUC16 (mucin 16, cell surface associated)
- MUC5B (mucin 5B, oligomeric mucus/gel-forming)
- MXRA5 (matrix remodeling associated 5)
- NET1 (neuroepithelial cell transforming 1)
- NOTCH3 (notch receptor 3)
- NREP (neuronal regeneration related protein)
- NUSAP1 (nucleolar and spindle associated protein 1)
- PACSIN3 (protein kinase C and casein kinase substrate in neurons 3)
- PBK (PDZ binding kinase)
- PDCD4 (programmed cell death 4)
- PDGFRL (platelet derived growth factor receptor like)
- PLAAT4 (phospholipase A and acyltransferase 4)
- PRKD3 (protein kinase D3)
- RAD51AP1 (RAD51 associated protein 1)
- RASIP1 (Ras interacting protein 1)
- RCAN1 (regulator of calcineurin 1)
- RFC3 (replication factor C subunit 3)
- RGS1 (regulator of G protein signaling 1)
- RHOBTB3 (Rho related BTB domain containing 3)
- RRM2 (ribonucleotide reductase regulatory subunit M2)
- S100A6 (S100 calcium binding protein A6)
- SCGB1D2 (secretoglobin family 1D member 2)
- SELL (selectin L)
- SKAP2 (src kinase associated phosphoprotein 2)
- SLC1A3 (solute carrier family 1 member 3)
- SLC1A4 (solute carrier family 1 member 4)
- SLC4A4 (solute carrier family 4 member 4)
- SMAD1 (SMAD family member 1)
- SST (somatostatin)
- STAT1 (signal transducer and activator of transcription 1)
- STC1 (stanniocalcin 1)
- SULF1 (sulfatase 1)
- TBL1XR1 (TBL1X/Y related 1)
- TFAP2A (transcription factor AP-2 alpha)
- TFAP2B (transcription factor AP-2 beta)
- TFPI2 (tissue factor pathway inhibitor 2)
- TFRC (transferrin receptor)
- TLCD3A (TLC domain containing 3A)
- TM4SF1 (transmembrane 4 L six family member 1)
- TMED10 (transmembrane p24 trafficking protein 10)
- TMEM38B (transmembrane protein 38B)
- TNC (tenascin C)
- TNFSF10 (TNF superfamily member 10)
- TOP2A (DNA topoisomerase II alpha)
- TRD (T cell receptor delta locus)
- TRDV3 (T cell receptor delta variable 3)
- TRIM29 (tripartite motif containing 29)
- TSPAN6 (tetraspanin 6)
- TWF1 (twinfilin actin binding protein 1)
- UBE2A (ubiquitin conjugating enzyme E2 A)
- UBE2C (ubiquitin conjugating enzyme E2 C)
- UCP2 (uncoupling protein 2)
- VCAM1 (vascular cell adhesion molecule 1)
- WEE1 (WEE1 G2 checkpoint kinase)
- WFDC2 (WAP four-disulfide core domain 2)
- ZBTB16 (zinc finger and BTB domain containing 16)
- ZWINT (ZW10 interacting kinetochore protein)

Gene set: LJP008 MCF7 24H-NPK76-II-72-1-10
